Gene set: LJP005 PC3 24H-radicicol-10
Species: Homo sapiens
Database: Enrichr library LINCS L1000 Chem Pert
Set type: genes differentially expressed after treatment with a drug or compound
Resource: https://clue.io/

Up-regulated or higher (72):
- HMOX1 (heme oxygenase 1)
- CEMIP (cell migration inducing hyaluronidase 1)
- TENT5A (terminal nucleotidyltransferase 5A)
- BAMBI (BMP and activin membrane bound inhibitor)
- IL6R (interleukin 6 receptor)
- HSPA1A (heat shock protein family A (Hsp70) member 1A)
- SQSTM1 (sequestosome 1)
- DNAJC6 (DnaJ heat shock protein family (Hsp40) member C6)
- GCLC (glutamate-cysteine ligase catalytic subunit)
- ZNF331 (zinc finger protein 331)
- SDCBP (syndecan binding protein)
- AKR1C1 (aldo-keto reductase family 1 member C1)
- HLA-DRB1 (major histocompatibility complex, class II, DR beta 1)
- SDC2 (syndecan 2)
- SLC5A3 (solute carrier family 5 member 3)
- LPIN1 (lipin 1)
- KDM3A (lysine demethylase 3A)
- QPRT (quinolinate phosphoribosyltransferase)
- CD59 (CD59 molecule (CD59 blood group))
- TXNL4B (thioredoxin like 4B)
- HNRNPD (heterogeneous nuclear ribonucleoprotein D)
- RBP4 (retinol binding protein 4)
- PDE4DIP (phosphodiesterase 4D interacting protein)
- STX3 (syntaxin 3)
- ELL2 (elongation factor for RNA polymerase II 2)
- P4HA2 (prolyl 4-hydroxylase subunit alpha 2)
- GLA (galactosidase alpha)
- DNAJB1 (DnaJ heat shock protein family (Hsp40) member B1)
- NCOA3 (nuclear receptor coactivator 3)
- BCAP31 (B cell receptor associated protein 31)
- STC2 (stanniocalcin 2)
- KLHL21 (kelch like family member 21)
- CRYAB (crystallin alpha B)
- KLHL24 (kelch like family member 24)
- GABARAPL1 (GABA type A receptor associated protein like 1)
- ICAM1 (intercellular adhesion molecule 1)
- AKR1C2 (aldo-keto reductase family 1 member C2)
- CLU (clusterin)
- CD55 (CD55 molecule (Cromer blood group))
- ABHD4 (abhydrolase domain containing 4, N-acyl phospholipase B)
- UCHL1 (ubiquitin C-terminal hydrolase L1)
- AVPI1 (arginine vasopressin induced 1)
- SLC7A11 (solute carrier family 7 member 11)
- SLC39A8 (solute carrier family 39 member 8)
- PELI1 (pellino E3 ubiquitin protein ligase 1)
- PLOD2 (procollagen-lysine,2-oxoglutarate 5-dioxygenase 2)
- STC1 (stanniocalcin 1)
- IL33R (interleukin 33 receptor)
- CADM1 (cell adhesion molecule 1)
- PRDX1 (peroxiredoxin 1)
- HSPA8 (heat shock protein family A (Hsp70) member 8)
- SLC6A14 (solute carrier family 6 member 14)
- RYBP (RING1 and YY1 binding protein)
- RAPGEF2 (Rap guanine nucleotide exchange factor 2)
- PLA2G2A (phospholipase A2 group IIA)
- NUPR1 (nuclear protein 1, transcriptional regulator)
- PPP1R15A (protein phosphatase 1 regulatory subunit 15A)
- EGF (epidermal growth factor)
- TUFT1 (tuftelin 1)
- SC5D (sterol-C5-desaturase)
- DSP (desmoplakin)
- CXCL2 (C-X-C motif chemokine ligand 2)
- AUTS2 (activator of transcription and developmental regulator AUTS2)
- NEU1 (neuraminidase 1)
- HSPH1 (heat shock protein family H (Hsp110) member 1)
- GPER1 (G protein-coupled estrogen receptor 1)
- ADM (adrenomedullin)
- CHORDC1 (cysteine and histidine rich domain containing 1)
- CYP1B1 (cytochrome P450 family 1 subfamily B member 1)
- SATB1 (SATB homeobox 1)
- TIMP3 (TIMP metallopeptidase inhibitor 3)
- ACSL1 (acyl-CoA synthetase long chain family member 1)

Down-regulated or lower (105):
- TSPAN12 (tetraspanin 12)
- PER3 (period circadian regulator 3)
- FABP4 (fatty acid binding protein 4)
- TACSTD2 (tumor associated calcium signal transducer 2)
- TIMP1 (TIMP metallopeptidase inhibitor 1)
- LOXL1 (lysyl oxidase like 1)
- SERPINE2 (serpin family E member 2)
- TGFB1I1 (transforming growth factor beta 1 induced transcript 1)
- INAVA (innate immunity activator)
- HMGA2 (high mobility group AT-hook 2)
- MMD (monocyte to macrophage differentiation associated)
- SULF1 (sulfatase 1)
- PLAT (plasminogen activator, tissue type)
- DMAC2L (distal membrane arm assembly component 2 like)
- IGFBP7 (insulin like growth factor binding protein 7)
- MXRA5 (matrix remodeling associated 5)
- AKAP12 (A-kinase anchoring protein 12)
- PGLS (6-phosphogluconolactonase)
- ESR1 (estrogen receptor 1)
- NCK1 (NCK adaptor protein 1)
- CENPU (centromere protein U)
- IFI44 (interferon induced protein 44)
- HADH (hydroxyacyl-CoA dehydrogenase)
- IFIT1 (interferon induced protein with tetratricopeptide repeats 1)
- NACC2 (NACC family member 2)
- C3 (complement C3)
- MMP7 (matrix metallopeptidase 7)
- PLN (phospholamban)
- PTGIS (prostaglandin I2 synthase)
- PPOX (protoporphyrinogen oxidase)
- NKG7 (natural killer cell granule protein 7)
- AMIGO2 (adhesion molecule with Ig like domain 2)
- SPDEF (SAM pointed domain containing ETS transcription factor)
- NT5E (5'-nucleotidase ecto)
- ARHGDIB (Rho GDP dissociation inhibitor beta)
- FEZ1 (fasciculation and elongation protein zeta 1)
- CD24 (CD24 molecule)
- DUSP4 (dual specificity phosphatase 4)
- WWTR1 (WW domain containing transcription regulator 1)
- DCPH1 (damage control phosphatase 1)
- GMNN (geminin DNA replication inhibitor)
- PDGFRA (platelet derived growth factor receptor alpha)
- CALB1 (calbindin 1)
- PBX1 (PBX homeobox 1)
- PTPRO (protein tyrosine phosphatase receptor type O)
- EREG (epiregulin)
- ZFPM2 (zinc finger protein, FOG family member 2)
- C2CD5 (C2 calcium dependent domain containing 5)
- ACADM (acyl-CoA dehydrogenase medium chain)
- IFI16 (interferon gamma inducible protein 16)
- IFITM1 (interferon induced transmembrane protein 1)
- MMP1 (matrix metallopeptidase 1)
- CSTA (cystatin A)
- MTMR11 (myotubularin related protein 11)
- NIPSNAP2 (nipsnap homolog 2)
- EIF5A (eukaryotic translation initiation factor 5A)
- DNMT1 (DNA methyltransferase 1)
- ADGRA2 (adhesion G protein-coupled receptor A2)
- CAV1 (caveolin 1)
- ELF3 (E74 like ETS transcription factor 3)
- CEP15 (centrosomal protein 15)
- SH3BGRL (SH3 domain binding glutamate rich protein like)
- RFC2 (replication factor C subunit 2)
- LMO2 (LIM domain only 2)
- WFDC2 (WAP four-disulfide core domain 2)
- S100A4 (S100 calcium binding protein A4)
- ANO1 (anoctamin 1)
- CRYBG1 (crystallin beta-gamma domain containing 1)
- MCM6 (minichromosome maintenance complex component 6)
- MCM3 (minichromosome maintenance complex component 3)
- NBN (nibrin)
- SRSF7 (serine and arginine rich splicing factor 7)
- VCAN (versican)
- DDB2 (damage specific DNA binding protein 2)
- TRIM14 (tripartite motif containing 14)
- HS3ST1 (heparan sulfate-glucosamine 3-sulfotransferase 1)
- POLR2I (RNA polymerase II subunit I)
- LIPA (lipase A, lysosomal acid type)
- SERPINE1 (serpin family E member 1)
- ANXA4 (annexin A4)
- ALDH7A1 (aldehyde dehydrogenase 7 family member A1)
- A2M (alpha-2-macroglobulin)
- DUT (deoxyuridine triphosphatase)
- LIG1 (DNA ligase 1)
- CEACAM5 (CEA cell adhesion molecule 5)
- TSEN2 (tRNA splicing endonuclease subunit 2)
- NR2F6 (nuclear receptor subfamily 2 group F member 6)
- ALOX5 (arachidonate 5-lipoxygenase)
- COL1A2 (collagen type I alpha 2 chain)
- KCNJ15 (potassium inwardly rectifying channel subfamily J member 15)
- CDKN2C (cyclin dependent kinase inhibitor 2C)
- TFDP1 (transcription factor Dp-1)
- ALDH1A3 (aldehyde dehydrogenase 1 family member A3)
- CA12 (carbonic anhydrase 12)
- LUM (lumican)
- GATM (glycine amidinotransferase)
- DPYSL3 (dihydropyrimidinase like 3)
- PRKAR2B (protein kinase cAMP-dependent type II regulatory subunit beta)
- NREP (neuronal regeneration related protein)
- TNFSF10 (TNF superfamily member 10)
- BIK (BCL2 interacting killer)
- CCNE2 (cyclin E2)
- MGP (matrix Gla protein)
- MS4A3 (membrane spanning 4-domains A3)
- H4C3 (H4 clustered histone 3)
